# PTK2 knockdown 96h A549

Organism: Homo sapiens
Source: Enrichr library L1000 Kinase and GPCR Perturbations
Set type: genes differentially expressed after knockdown, knockout, mutation or overexpression of the named gene
Resource: https://clue.io/

Up-regulated or higher (300):
ABCC8, ACBD4, ACOXL, ADAM22, ADARB2, ADCY9, ADGRV1, ADRA1A, AKAP11, AKAP6, AMELX, APC2, ARHGEF40, ARL2BP, ASMT, ATP1B2, ATXN3, AVPR1B, B4GALNT1, BMP3, BTRC, C5AR2, CACNG5, CASP10, CBLB,
CCDC121, CCDC87, CCR8, CCT8L2, CEACAM4, CEP41, CFAP43, CFAP70, CHML, CHMP1B, CHRNB3, CHST5, CMKLR1, CNNM2, COLQ, COQ8B, CPLANE2, CRYBA4, CRYGB, CST5, CTSD, CYP2D6, CYSLTR2, DDR1-DT, DELE1,
DGKG, DHODH, DHX8, DIAPH2-AS1, DKFZP434C153, DMP1, DNAH3, DNAH9, DNAJC4, DNM3, DOC2B, DOCK5, DTNA, DTX2P1-UPK3BP1-PMS2P11, E2F2, EDA, EDN3, EDRF1, EFCAB6, EFHC2, EPM2A, EPO, ESR1, EXOG, FAM131B,
FAM90A1, FBXW10B, FCGR1A, FCN2, FETUB, FLJ11292, FOXD2, G6PC2, GABARAPL3, GARNL3, GCNT4, GDNF, GLE1, GM2A, GON4L, GPR27, GPR45, GRIA4, GRIK1, GRM5, GRM6, GTPBP10, GYPE, H3C6, H4C13,
HCFC1, HECW1, HNF4A, HPS1, HTN1, HTN3, HTR7, IDS, IDUA, IFNA2, IFT38, IKBKG, IKZF1, IL9R, IMPG2, IQSEC3, IRF4, IST1, IZUMO4, KATNB1, KCNH1, KCTD17, KDM4A, KDSR, KIAA1654,
KIF26B, KLF17P1, KLHL1, LCOR, LGI2, LIMS3, LINC01558, LOC100130354, LOC100134713, LOC100507164, LOC257152, LOC400084, LOC441204, LOC647070, LOC729164, LPAL2, LTC4S, MAGEB3, MAML3, MAN1A2, MAP1A, MASP1, MAX, MBL1P, MCF2,
MECP2, MFAP3L, MGC13053, MKLN1, MMP16, MMP20, MMP27, MROH9, MRTFA, MTMR8, MYT1, NAB2, NBR2, NEU2, NEUROD6, NGB, NLGN4Y, NOX3, NR2C2, NR2E3, NR5A1, NR6A1, NTN3, NUFIP1, OR7E19P,
P2RX3, PCDH11X, PCDHA2, PCDHGA11, PCDHGB6, PCYT1A, PCYT1B, PHLPP1, PIAS2, PKD2L2, PLA2R1, PLAAT2, POLR2J4, POU4F2, PPME1, PPP6R1, PRDM10, PRDM9, PRX, PSKH1, PTGIR, PTPRU, QSER1, QTMAN, RAB3GAP2,
RAB40A, RAB6B, RAD52, RAP2B, RASAL2, RBM34, RFX3, RGS3, RGS6, RHO, RLBP1, RMC1, RNASEL, RNLS, RORB, RPA4, RPL37, RPS15, RUNX1, SCN11A, SEMA3D, SEMG1, SEMG2, SENP5, SETX,
SGCD, SHC1, SLC12A4, SLC18A3, SLC22A17, SLC25A30, SLC28A1, SLC34A1, SLC52A1, SLC6A9, SLCO1A2, SMR3A, SMR3B, SNAPC4, SNX13, SORCS3, SPAG11A, SPAG8, SRGAP3, STAM2, STEEP1, SUPT7L, SYF2, SYN3, SYT12,
TAAR5, TAF4B, TAOK3, TAS2R14, TAS2R16, TBC1D29P, TBX6, TCP11, TEX41, THAP3, TLX2, TMEM212, TONSL, TP63, TPT1, TRIM15, TSHZ2, TSN, TTLL4, TTLL5, TUBB7P, UBC, UNC13A, UNC5C, URB1,
VCPIP1, VGF, WBP4, WDR26, WDTC1, WNT16, WRNIP1, XYLB, YEATS2, ZNF155, ZNF174, ZNF175, ZNF184, ZNF205-AS1, ZNF225, ZNF235, ZNF334, ZNF355P, ZNF446, ZNF460, ZNF471, ZNF668, ZNF79, ZSCAN2, ZXDB

Down-regulated or lower (300):
ZBTB48, CDC25C, EEF1AKMT2, RDH8, KLK13, MTHFR, LOC100129250, CXCR3, CHRNE, PIWIL2, KRT81, IL17RC, ETNK2, ADCYAP1R1, CDK1, RPS19, RPL22, CFAP74, MAP3K10, OR10C1, STAG1, HTR1D, ATAD5, TRAF2, USP24,
KIAA1661, DHX57, CA5A, LOC730227, CATSPERG, USP19, NCAPG, MYL5, ZNF639, PIMREG, PKP3, FOXA2, PEX10, ANP32CP, PTGDR, CUL9, DOCK6, ABCB8, HSDL2, CDC23, TCP10L3, NDUFB6, FGF17, NDUFA2, STOML2,
MRPS14, SPAG5, CCNB2, CEACAM3, CDKL5, CCHCR1, COA1, ZBTB7C, CNGB3, AVPR2, SNRNP40, LRRC75B, GMEB1, GOSR2, HNRNPC, PTTG3P, TAS2R7, CEP250, SDHB, JPT2, ULK4, DNASE1L2, GALK1, RGS11, GNL3LP1,
SRR, DHRS12, RER1, KSR1, SEMA4F, MYBPC3, LAG3, RPL32, NECTIN1, ESRRB, BIRC5, INSL6, B3GAT3, SMIM7, CCNA2, FKRP, P2RY10, RAC3, TNK1, ADRB1, RBM12B-AS1, HNF1B, COPS7B, PIGO, RASSF7,
COX6A2, KRT35, MFAP3, NCAPH2, RPSA, PSMB6, KIAA0408, CENPA, GABRQ, CHAF1B, KCNQ3, CYP3A43, ECSIT, TADA3, PBRM1, SGK2, BAIAP2, GTSE1, IFT122, CD8B, ADAM19, PFN1, MOS, ZNF839, GADD45GIP1,
WNT1, ERCC8, FAM149B1, SLC7A5, POLRMT, GUCA1B, ZNF143, SUV39H1, IDI2-AS1, PYCR3, KANK1, PPP4R2, SETD2, ACAT1, HOXA2, GOSR1, BLK, ZNF76, METTL2B, DCAF15, PRRG2, TAAR3P, CACTIN, MPP3, AMELY,
MYCBP, MBD3, KIF1C, WNT3, PDE7B, CLTA, H4C6, RNASEH2A, ATP2A1, BRD7P3, CINP, LOC100506571, RPS10, CABP5, RRM1, NF2, H3C1, BOK, SLC52A2, KIF20B, ZFTRAF1, GSN-AS1, FAM193B, LPP, SSTR1,
KIF18B, FOXL1, PAPOLG, DUS2, PADI1, CROCCP3, PRKN, RPL3L, UCP3, NRF1, HMMR, MAP3K9, APBB1, FAM110D, PHF2, FGF23, OTUB2, MTOR, CHRD, SMG6, COX16, XPA, PLEKHH3, ST3GAL4, KRTAP5-9,
VIPR2, HOXD12, SEC22A, BAD, KIR2DL1, NOL10, PCNA, GCM1, FAM66D, ZCCHC4, RGSL1, TBX10, GVINP1, KIFC1, TOP3A, PHLDB1, NUP88, HACL2, QPCTL, MAPKAP1, BARX2, RGR, LMNB2, LBR, NCAPH,
PRAMEF11, SNTB2, LMAN2, LMO1, KCNK7, NTN1, TMEM222, APPL1, PRPH2, FANCC, HIC1, AIRE, GRIP2, H4C4, AK1, SLC9A7, HOXB8, VWA7, BTBD2, CCNK, NRP1, TNK2, CENPM, WDR18, ZNF197,
NEURL1, DUS4L, RPN1, KIAA1549L, SPTLC1, RUNX2, CCKAR, DNM2, LONRF3, PHF24, PDE6A, GNAT1, ICA1, LENEP, RERE, ABI2, HRAS, PPP2R5A, MLL4, COPS6, CCNF, OR7A17, IL36A, GLRA1, BPY2,
ARMC8, ENDOU, LSM2, KLK15, GPR107, OBSCN, KMT2D, GOLGA2P5, DRG2, HJURP, SMC4, EMC9, C1orf159, KRT8P12, FGF18, MYCT1, SOX14, KLHL22, TNFRSF10D, RS1, FOXN1, PUF60, RPL27, OR12D2, SLC1A7
